Set: CPC012 PC3 24H-wortmannin-10.0
Species: Homo sapiens
Database: Enrichr library LINCS L1000 Chem Pert
Set type: genes differentially expressed after treatment with a drug or compound
Resource: https://clue.io/

Up-regulated or higher (59):
ACO2, ACTL7A, ADA, AICDA, AKR1C1, ALDH9A1, ALDOA, ANK1, ANK2, AP1S1, APEH, ARL6IP4, ASCL1, BEX4, CA4, CAPN10, CASP10, CASP6, CD4, CDC5L, CLEC1B, CRYZ, DHX38, DUSP22, DYNC1LI2,
ELP4, ETV2, FEV, G3BP2, GNA11, HDAC6, HSPA1L, HUS1, IDUA, IL16, ITPR1, KCNN4, L1CAM, LONP2, MAPKBP1, MFNG, MGRN1, MTMR1, NEU2, OR1D2, PCLAF, POP4, PPP1CA, PPP2R5D, PROM1,
PTPRO, SMARCA4, TCP11L1, TFDP3, TM4SF1, UBR7, ULK2, ZWILCH, ZWINT

Down-regulated or lower (28):
CD86, ASB1, AP1M2, ESRRA, GTPBP4, OXCT1, ARHGEF40, CD47, CHIC2, STAT5B, GRK3, LSR, GRN, TIMM17B, MYL9, GFI1B, CDKL5, SINHCAF, PSME2, CDH18, TFDP1, DICER1, UGDH, H2AC8, EPS8L2,
TERF2IP, DAXX, ANXA5
